Nortriptyline-70 uM in DMSO-Rat-Primary rat hepatocytes-0.67d
Rattus norvegicus, Enrichr library DrugMatrix

Set type: genes differentially expressed in rat or human cells and tissues after a compound
Resource: https://ntp.niehs.nih.gov/drugmatrix/

Up-regulated or higher (312):
Inhbe, Bsg, C9, LOC120102456, Itih4, Plg, Mrps5, Mrps23, Acaa2, Dram2, Pnpla2, Wsb2, G3bp2, Chmp5, Glul, Ppp2ca, Arl6ip5, Asns, Lamp2, Banf1, Hnrnpk, Tsku, Smim14, Erlin1, Vps36,
Selenop, Tceal8, Smad5, Scamp2, Hnrnpa1, Nlgn2, Mterf4, Psma1, Osgin1, Slc38a3, Ubqln1, Prdx1, Hspb8, Cmbl, Slc3a2, Cth, Eif4e2, Cks2, Mapk6, Gars1, Ctsf, Vegfa, Pon1, Cyp3a23-3a1, Apoa2,
Ninj1, Nae1, Pfdn1, Atp5mc3, Cyp1a2, Acads, Ptgr1, Sars1, Pcbp1, Pkp2, Pabir1, Copg1, Ifrd1, Selenof, Psmb10, Nipsnap3a, Chst10, Popdc2, Psmb7, Rbbp7, Ugdh, Akr7a3, Ube2j2, Dusp22, Sec22b,
Snw1, Cacybp, Akr1c14, Vkorc1, Lsr, Stap2, Serpina3m, Adtrp, Tacr1, Vdac3, Rnf130, Hprt1, Ran, Cstb, Plbd2, Alg5, Acot9, Tm4sf4, Abcb11, Canx, Dcakd, Stat3, C3, Lyplal1, HIAT1,
Eif4a1, Ube2g2, U2surp-ps1, Rarres2, Npm1, Nptxr, Dusp2, Nr1h3, Cp, Sox4, Vdac2, Lypla2, Dnase2b, Mtus1, Mrpl16, Pccb, Tbca, Zfp688, Adam15, Msrb1, Psme3, Psme4, Fads1, Cpq, Psmd13,
Puf60, Golga7, Sms, Psmd5, Fat1, Cyp2c22, Bin1, Coq4, Cd2ap, Aldh3a2, Tcp1, Glod5, Txn1, Ibsp, Etf1, Ak3, Acy1, Gypc, Armc10, Ywhah, Msmo1, Mpp1, Cnppd1, Copb2, Hmgn1,
Ing4, Kdelr1, Tagln2, Ccdc51, Dstn, Hnrnpf, Plat, Sdcbp, Skic8, Minpp1, Ephx1, Wdr83os, Clta, Echs1, Hao2, Pmvk, Rhoa, Slc2a2, Ldhal1, Pecr, Abhd2, Rbis, Rnf10, Rps15, Rpl6,
Rpl23, Nek9, Sypl1, Gdi2, Ubl3, Pigr, Vmp1, Adora3, Serp1, Lurap1l, Ctbp1, Prph, Rrp7a, Tfrc, Aldh16a1, Acsl4, Srsf11, Irf7, Mrpl41, Pacc1, Emc10, Sertad1, Hspa8, Bysl, Fahd2a,
Plk2, Cog3, Oser1, Lcn2, Gpat4, Sft2d2, Hmga2, Rexo2, Ppm1b, Tubb4b, Rbm10, Slc4a4, Gstp1, Akr1a1, Tubb5, Cept1, Anpep, Gspt1, Mal2, Tars1, Klf4, Suclg1, Tpm4, Tram1, Ddi2,
Anp32a, Kcna2, UGT1A6, Ldha, Selenbp1, Tmem256, Perp, Cxcl11, Pi4ka, Anxa5, Sorbs2, Nupr1, Srsf5, Crot, Cdh1, Pgap6, Hadh, Prkci, Gfer, Trim28, Icam1, Arf4, Hcfc1r1, Tsen34, Clcc1,
Usp5, Hmox1, Ugp2, Gnai3, Atosb, Hadhb, Ddx1, Dnpep, Eef1b2, Taldo1, Pelo, Tmem205, Sc5d, Cops4, Myadm, Mkln1, Arfgef1, Iars1, Ccng1, Mgat3, Ahcy, Tpp1, Fth1, Hp, Dohh,
Fetub, Sf3b2, Uso1, Apoc1, Timm13, Manba, Ptprj, Atad1, Tmem222, P4hb, Serpina3c, Ccdc47, Mgst1, Mrpl9, Cfi, Rpl10, Bag3, Rsad2, Mpc1, Serpina3n, Copa, C13h1orf115, Pgrmc1, Dctn5, Sdhb,
Cnot7, Skap2, Gclc, Cxcl16, Pgk1, Myh9, Slc40a1, Mfge8, Ppp1cb, Hsd3b7, Cul3, Rnh1

Down-regulated or lower (288):
Slc22a18, Tecpr1, Mdh2, Urah, Apoe, Rpl21, Fam216a, Sh3bgr, Clu, Atp5mf, Enpp3, Pnp, Psme1, Mrps30, Ybx1, Dnajc15, Atp5mc2, Bex3, Cdc50a, Lamtor1, Fam120a, Ndufb7, Trpm7, Kdelr2, Cox5a,
Sult1a1, Pdrg1, Fnbp4, Cd276, Ajuba, Atp6ap2, Rheb, Rps8, Hdhd5, Rbm8a, Emc3, Fam98a, Bola1, Acta1, Pdia3, Btg3, Nme1, Cuta, Alb, Stmp1, Fkbp11, Polr1h, Ccnl1, Dync1i2, Tpt1,
Kansl2, Tgm2, Adora1, Bri3, C1s, Spp2, Rraga, Ndufb8, Dot1l, Rps11, Grk2, Smim26, Cyp2e1, Ephx2, C1qbp, Fez2, Rps5, Bzw1, Xpo7, Sdf2l1, Mmp14, Mfn2, Rps10, Psmc1, Cisd1,
Atp5po, Hspbp1, Eef1g, Dennd6a, Ppa1, Tmbim6, Pfdn5, Hspa5, Gc, Sod2, Tmed10, Serping1, Churc1, Mrpl17, Tmem50a, Cyp51, Unc50, Cd302, Mgmt, Uqcrc2, Polr2g, Fabp1, Clns1a, Psmd2, Gsta2,
Odf2, Jagn1, Serpina10, Urod, LOC494529, Xpo1, Rras, Gbe1, Snrpel1, Carhsp1, Eif5, Lsm5, Psma6, Guk1, Grhpr, Lhfpl6, Gstm1, Prelid1, Ndufa5, Mtarc2, Itm2c, Sod1, Trappc6a, Apoa1, Shmt2,
Eif3h, Npc2, Cyp2c11, Ftcd, Esam, Csgalnact2, Ebpl, Elovl1, Mrpl27, Pole4, Flna, Gnpnat1, Ppp1cc, Rbp1, Tuba1b, Rack1, Ndufa3, Rab11a, Purb, Esd, Slc25a3, Cdh17, Rpl35a, Gnb1, Cebpd,
Timm23, Naxe, Dynll1, Cdc42, A2m, Pnrc1, Abhd17c, Dpm2, Timcc, Osbpl9, Man2c1, Creld2, Rnls, Ufsp2, Sec11a, Macroh2a1, Pfdn2, Fam111a, Plaat3, Rpl29, Jtb, Cfl1, Ypel3, Bms1, Gadd45gip1,
Itih3, Ap2m1, Pigu, Rpl32, Palm2akap2, RGD1564906, Lrrfip2, Dmac1, Eif4ebp1, Vps29, Bax, Rnaset2, Itpa, Dsp, Asgr1, Ppif, Cyp1a1, Selenoh, Sumo3, Pdcd6ip, Timm8a1, Xylb, Cxcl9, Pts, Enpep,
Scp2, Cdv3l1, Manf, Ube2r2, Ndufaf8, Mrps28, LOC120101643, Tmod3, Cisd3, Nme2, RGD1565157, Tceal9, Atp6v1f, Mast4, Ostf1, Psmg1, C1h11orf98, Nubp1, Renbp, Gripap1, Fam162a, Nup37, Galnt2, Comtd1, Ddx50,
Psmd6, Nptn, Sub1, Rnf19a, Gtf2b, Rps3a, Pdlim1, Fcgrt, Psmb3, Calm2, Irak1, Exosc4, Atp5pb, Erp29, Mtmr11, Parp2, Nsa2, Ndufb11, Grpel1, Fkbp1a, Comt, Bckdhb, Pqbp1, Appbp2, Ddx42,
Lrp2, Uqcrh, Mrpl28, Maml3, Clk2, Nme3, Acad8, Acta2, Yrdc, Cd14, Tmem43, Nedd8, Utp3, Trak2, Cr1l, Prkd2, Ilk, Stk10, Egln1, Atp5f1c, Zfp36l1, RGD1561181, Azgp1, Tmed9, Orm1,
Opa1, Ccdc43, Hspe1, Nqo1, Prdx2, Raly, Slc31a2, Pgam1, Ca3, Ang, Pgap2, Stt3b, Rps17
